Set: Aliskiren_COLO 205
Species: Homo sapiens
Database: Harmonizome dataset Tahoe Therapeutics Tahoe 100M Perturbation Atlas
Description: Aliskiren perturbation in COLO 205 cell line (Tahoe Therapeutics)
Set type: drug perturbation
Association: gene-drug perturbation associations by differential expression of gene following drug perturbation
Measurement: gene expression by RNA-seq

Increased expression (100):
DNAJC15 LMO7 CYP3A5 SMAD3 LRCH1 INTS6 HCN1 NFAT5 EFNB2 VMP1 DST VCL SIPA1L2 EXT1 ERBIN ITGA2 YAP1 ASPH CTNNA1 SHB BCL2L1 GULP1 TOX3 MAN1A1 NRIP1
SPRED1 KYNU SPTBN1 ANXA2 ZSWIM6 B4GALT5 FNDC3B HIVEP2 CTBP2 SNTB1 AKAP13 TNFRSF21 DIP2B ERN1 PDZD8 TCF7L2 PHLDA1 ETV6 PADI1 FAT1 GAREM1 MACC1 MCTP1 POF1B CATSPERB
MGAT5 AREG ACSL5 MCU EREG PLSCR2 DIAPH1 HUWE1 DCBLD2 RFFL LURAP1L DSCAM PRSS22 FNIP2 FZR1 HKDC1 CHST11 MYO5B EML4 KIAA1217 SLC2A1 AFAP1L2 PPARG TNS4 PDLIM5
TM4SF19 PRAG1 SETX USP53 ELOF1 TRIM2 IFNGR1 UTRN ADAM10 WWOX BAIAP2L1 EIF4G2 NABP1 MED13 ANKRD17 FNIP1 CAPN8 HPCAL1 UBAP2 BRIP1 KIF16B NTN4 CPEB4 GBE1 ZHX2

Decreased expression (100):
TPT1, B2M, HLA-B, GAPDH, PTMA, LYZ, ZMYND8, HSPA5, HSP90B1, EIF1, EZR, PLA2G2A, HLA-E, ERO1A, RPL35A, FOS, FTL, RPLP1, ATP1B1, RPS6, GFPT1, NAMPT, LOC102724023, SQSTM1, WDR45B,
SLC38A1, IFI6, JUN, EPCAM, NT5C3A, PABPC1, RPL34, UBC, EPSTI1, PGK1, TMC5, SCD, XAF1, P4HA1, HLA-C, IRF1, S100A6, RAB11FIP1, AHI1, PARP14, NPSR1, RRBP1, NCOA7, SEC31A, MUC20,
H1-0, PHF3, ZKSCAN1, TPM4, RPL19, EGR1, ITPKC, PATJ, EGLN3, CMPK1, RPS24, TMSB10, KDM3A, LOC112694756, RPL23, NDRG1, RAB1A, RPL26, RPS8, KPNB1, ARFGEF2, CSTB, RBM39, STAT1, ARL6IP1,
RNF149, TFRC, NR6A1, LCN2, ARF1, PERP, P4HB, SPATA13, IGFBP3, PARP4, RPL37, H3-3B, YBX3, ZMYM2, GNAS, DSTN, MT2A, VDAC1, CALR, NPEPPS, TPI1, YWHAZ, NEDD9, RPL7L1, BTBD9
